Organism: Homo sapiens
Source: Enrichr library LINCS L1000 Chem Pert
Set type: genes differentially expressed after treatment with a drug or compound
Resource: https://clue.io/

Up-regulated or higher (123):
ZNF329, EPS15, PID1, KLHL22, KIF18B, SPAG7, NOX1, RBPMS, RASA3, VWA7, TMEM161A, CATSPERG, APMAP, NRF1, AURKA, LPCAT4, NQO2, CEACAM5, PRKCI, LOX, KCNJ12, XK, HTT, ACAA2, NPAS2,
IPO9, WFDC8, CDC14B, CLEC16A, CACNG4, CNMD, PNP, NEU2, ATP2B1, ABCC8, KAT7, WASHC3, DTNA, COPZ1, DNAAF11, LRP3, HACL2, MPIG6B, HAVCR1, FAM234B, TALDO1, CCKAR, NRP2, RBCK1, CAMSAP1,
IL12A, SNHG20, CAMK2B, ZC3H7B, NPY, CRBN, ICAM2, NAP1L1, PIGH, NPBWR2, TCF3, DLEC1, KHDRBS3, EDEM3, BBIP1, ATP5MJ, PMP22, CAPN10, LETM1, QKI, CLEC7A, ESR1, DOCK6, INHBE, TNFRSF11B,
PDE4DIP, DPYSL4, CASP1, CEP104, HDC, GHR, TAF4, RAB3GAP2, AASS, DDX31, KDM4A, TANC2, ALMS1, PIP4K2A, KCNMA1, ALOX5AP, HTR5A, ITGA8, ENPP1, NOX4, ARHGAP28, CALU, PATJ, PPIA, ABCC6,
ADAMTS8, NPFFR1, COCH, LOXL2, XPNPEP2, NRSN2, NRXN2, CAV1, AAGAB, MCFD2, PPFIBP2, MTF2, ANKRA2, NRTN, PKP3, EPS8, PPP2R5B, CREB1, CACNA1D, MAP4K1, HSPG2, NPHS1, NPR2

Down-regulated or lower (153):
ABCC6, ABLIM1, ACSL3, ACSL5, ADAMTS2, ADD3, AIM2, AKAP10, ALDH1B1, ALDH4A1, ANXA11, APOC4, AQP5, ARHGDIA, ASGR2, ASIC3, BAIAP2, BAX, BLCAP, BLNK, BLOC1S1, BRCA2, BRD3, C9, CACYBP,
CADM3, CADM4, CALM1, CALM3, CAMKK2, CAPN2, CARHSP1, CASP3, CASP7, CCDC33, CCDC40, CCDC88A, CCL18, CCT5, CDC34, CDC42BPA, CDX4, CETN3, CNTN2, COG7, CORO1A, CPNE1, CR2, CRK, CROCC,
CRY2, CRYZ, CSNK1G1, CTSD, CYB5R4, CYP1A1, DDO, DDOST, DDR1, DHRS2, DIAPH1, DLGAP4, DOT1L, DRD3, DRG1, DSG2, DUS1L, DUSP1, EEF1D, EIF1, EPM2A, ERBB2, ETNK2, EVA1B, EVPL,
EXOSC1, EXTL1, FABP7, FAM120A, FAM163A, FASTKD2, FBN1, FBN2, FBXO11, FCER1G, FERMT2, FETUB, FGFR2, FLJ11292, FN1, FN3K, FPR1, G6PC2, GALR3, GAR1, GATA3, GLOD4, GNAI2, GOLPH3L, GPR161,
GPRC5B, GRK5, GYS1, H2BC8, HAO1, HAUS6, HCG4, HGF, HLA-B, HLA-DPA1, HNF4A, HOXA5, HOXD10, HPRT1, HSD17B6, ICA1, ILRUN, INTS3, JADE2, KDM5A, KIT, LINC01565, MINDY1, MISP, MLLT11,
MTFR1, NIBAN1, NRIP1, PAK6, PROS1, QTMAN, RAB27A, RACK1, RFX5, RHOV, RPL39L, RRP8, RTL8C, SDHB, SHB, SLC25A46, SMNDC1, SPTAN1, STIP1, TBP, TNFRSF21, TPD52L2, TPM1, TRIB1, YJU2,
ZMYM2, ZNF821, ZNF862

Set: CPC014 VCAP 24H-bl-081-10.0
